Organism: Homo sapiens
Source: Harmonizome dataset Tahoe Therapeutics Tahoe 100M Perturbation Atlas
Set type: drug perturbation
Association: gene-drug perturbation associations by differential expression of gene following drug perturbation
Measurement: gene expression by RNA-seq

Increased expression (100):
- HSP90B1 (heat shock protein 90 beta family member 1)
- GAPDH (glyceraldehyde-3-phosphate dehydrogenase)
- HSP90AA1 (heat shock protein 90 alpha family class A member 1)
- CXCL8 (C-X-C motif chemokine ligand 8)
- ABL2 (ABL proto-oncogene 2, non-receptor tyrosine kinase)
- HSP90AB1 (heat shock protein 90 alpha family class B member 1)
- COL8A1 (collagen type VIII alpha 1 chain)
- CDH11 (cadherin 11)
- KYNU (kynureninase)
- EFNA5 (ephrin A5)
- ASPH (aspartate beta-hydroxylase)
- HERC4 (HECT and RLD domain containing E3 ubiquitin protein ligase 4)
- CANX (calnexin)
- HSPA5 (heat shock protein family A (Hsp70) member 5)
- P4HB (prolyl 4-hydroxylase subunit beta)
- TFPI2 (tissue factor pathway inhibitor 2)
- SH3KBP1 (SH3 domain containing kinase binding protein 1)
- TRIO (trio Rho guanine nucleotide exchange factor)
- PM20D1 (peptidase M20 domain containing 1)
- MYOF (myoferlin)
- RPL23 (ribosomal protein L23)
- GBE1 (1,4-alpha-glucan branching enzyme 1)
- LDHA (lactate dehydrogenase A)
- GRAMD1B (GRAM domain containing 1B)
- DST (dystonin)
- CTIF (cap binding complex dependent translation initiation factor)
- INTS6 (integrator complex subunit 6)
- ATP2B1 (ATPase plasma membrane Ca2+ transporting 1)
- MCL1 (MCL1 apoptosis regulator, BCL2 family member)
- LAMC1 (laminin subunit gamma 1)
- ZSWIM6 (zinc finger SWIM-type containing 6)
- PDLIM5 (PDZ and LIM domain 5)
- EEF1A1 (eukaryotic translation elongation factor 1 alpha 1)
- ENO1 (enolase 1)
- HSPD1 (heat shock protein family D (Hsp60) member 1)
- RGS2 (regulator of G protein signaling 2)
- ZC3H11A (zinc finger CCCH-type containing 11A)
- PDE10A (phosphodiesterase 10A)
- EEF2 (eukaryotic translation elongation factor 2)
- SMOC1 (SPARC related modular calcium binding 1)
- CRIM1 (cysteine rich transmembrane BMP regulator 1)
- MT2A (metallothionein 2A)
- PCBP2 (poly(rC) binding protein 2)
- FLNB (filamin B)
- PDIA3 (protein disulfide isomerase family A member 3)
- TGFBR1 (transforming growth factor beta receptor 1)
- MORF4L2 (mortality factor 4 like 2)
- TNFAIP3 (TNF alpha induced protein 3)
- ANXA2 (annexin A2)
- EXT1 (exostosin glycosyltransferase 1)
- GOLGA4 (golgin A4)
- ANXA1 (annexin A1)
- HNRNPA2B1 (heterogeneous nuclear ribonucleoprotein A2/B1)
- PDIA4 (protein disulfide isomerase family A member 4)
- ELL2 (elongation factor for RNA polymerase II 2)
- HSPA8 (heat shock protein family A (Hsp70) member 8)
- HNRNPA1 (heterogeneous nuclear ribonucleoprotein A1)
- SAMD4A (sterile alpha motif domain containing 4A)
- CALR (calreticulin)
- CD44 (CD44 molecule (IN blood group))
- TM4SF1 (transmembrane 4 L six family member 1)
- DCBLD2 (discoidin, CUB and LCCL domain containing 2)
- ERO1A (endoplasmic reticulum oxidoreductase 1 alpha)
- MCTP1 (multiple C2 and transmembrane domain containing 1)
- EIF1 (eukaryotic translation initiation factor 1)
- RPS12 (ribosomal protein S12)
- ESYT2 (extended synaptotagmin 2)
- HIVEP2 (HIVEP zinc finger 2)
- PLCB4 (phospholipase C beta 4)
- NBAS (NBAS subunit of NRZ tethering complex)
- SRGAP1 (SLIT-ROBO Rho GTPase activating protein 1)
- RPS27 (ribosomal protein S27)
- RASAL2 (RAS protein activator like 2)
- MYO10 (myosin X)
- ZC3HAV1 (zinc finger CCCH-type containing, antiviral 1)
- ATP1B3 (ATPase Na+/K+ transporting subunit beta 3)
- ARIH1 (ariadne RBR E3 ubiquitin protein ligase 1)
- P4HA1 (prolyl 4-hydroxylase subunit alpha 1)
- ATP13A3 (ATPase 13A3)
- TPM3 (tropomyosin 3)
- PDIA6 (protein disulfide isomerase family A member 6)
- HSPA9 (heat shock protein family A (Hsp70) member 9)
- CREB3L2 (cAMP responsive element binding protein 3 like 2)
- SEC24A (SEC24 homolog A, COPII component)
- FNDC3B (fibronectin type III domain containing 3B)
- RPL12 (ribosomal protein L12)
- CSNK1A1 (casein kinase 1 alpha 1)
- MKI67 (marker of proliferation Ki-67)
- HNRNPC (heterogeneous nuclear ribonucleoprotein C)
- SLC2A13 (solute carrier family 2 member 13)
- NUP58 (nucleoporin 58)
- COPA (coat protein complex I subunit alpha)
- NPM1 (nucleophosmin 1)
- GLS2 (glutaminase 2)
- CLTC (clathrin heavy chain)
- PPP1R15A (protein phosphatase 1 regulatory subunit 15A)
- MGAT5 (alpha-1,6-mannosylglycoprotein 6-beta-N-acetylglucosaminyltransferase)
- DYNC1H1 (dynein cytoplasmic 1 heavy chain 1)
- PABPC1 (poly(A) binding protein cytoplasmic 1)
- SPTAN1 (spectrin alpha, non-erythrocytic 1)

Decreased expression (100):
- CD55 (CD55 molecule (Cromer blood group))
- FN1 (fibronectin 1)
- CYP1B1 (cytochrome P450 family 1 subfamily B member 1)
- NALF1 (NALCN channel auxiliary factor 1)
- PCBP3 (poly(rC) binding protein 3)
- GDA (guanine deaminase)
- DPP10 (dipeptidyl peptidase like 10)
- TENM3 (teneurin transmembrane protein 3)
- SMYD3 (SET and MYND domain containing 3)
- ADAMTS6 (ADAM metallopeptidase with thrombospondin type 1 motif 6)
- AGAP1 (ArfGAP with GTPase domain, ankyrin repeat and PH domain 1)
- CDH13 (cadherin 13)
- PLCB1 (phospholipase C beta 1)
- RASSF8 (Ras association domain family member 8)
- ACTG1 (actin gamma 1)
- TMSB10 (thymosin beta 10)
- TGFBI (transforming growth factor beta induced)
- GNAS (GNAS complex locus)
- DNAH14 (dynein axonemal heavy chain 14)
- SOX4 (SRY-box transcription factor 4)
- VIM (vimentin)
- HLA-B (major histocompatibility complex, class I, B)
- FTL (ferritin light chain)
- DHRSX (dehydrogenase/reductase X-linked)
- PTPN12 (protein tyrosine phosphatase non-receptor type 12)
- SLC16A6 (solute carrier family 16 member 6)
- ZMYND8 (zinc finger MYND-type containing 8)
- WSB1 (WD repeat and SOCS box containing 1)
- RPL35A (ribosomal protein L35a)
- PBX1 (PBX homeobox 1)
- ADGRD1 (adhesion G protein-coupled receptor D1)
- SERPINE2 (serpin family E member 2)
- PTMA (prothymosin alpha)
- PDE4D (phosphodiesterase 4D)
- IER3 (immediate early response 3)
- CTSL (cathepsin L)
- MTHFD1L (methylenetetrahydrofolate dehydrogenase (NADP+ dependent) 1 like)
- IGF1R (insulin like growth factor 1 receptor)
- CCDC68 (coiled-coil domain containing 68)
- TMSB4X (thymosin beta 4 X-linked)
- ZBTB20 (zinc finger and BTB domain containing 20)
- ATRX (ATRX chromatin remodeler)
- BMERB1 (bMERB domain containing 1)
- IMMP2L (inner mitochondrial membrane peptidase subunit 2)
- BABAM2 (BRISC and BRCA1 A complex member 2)
- RAD51B (RAD51 paralog B)
- THSD4 (thrombospondin type 1 domain containing 4)
- SLC7A2 (solute carrier family 7 member 2)
- SEMA3D (semaphorin 3D)
- ZFHX3 (zinc finger homeobox 3)
- VDAC1 (voltage dependent anion channel 1)
- CNOT2 (CCR4-NOT transcription complex subunit 2)
- TPM4 (tropomyosin 4)
- ITGA2 (integrin subunit alpha 2)
- CDC42BPA (CDC42 binding protein kinase alpha)
- NT5C2 (5'-nucleotidase, cytosolic II)
- RTN1 (reticulon 1)
- LRRFIP1 (LRR binding FLII interacting protein 1)
- FOXC1 (forkhead box C1)
- RANBP17 (RAN binding protein 17)
- PITPNC1 (phosphatidylinositol transfer protein cytoplasmic 1)
- NTN4 (netrin 4)
- AKR1C1 (aldo-keto reductase family 1 member C1)
- ESM1 (endothelial cell specific molecule 1)
- CUX1 (cut like homeobox 1)
- SLC25A37 (solute carrier family 25 member 37)
- CTNND2 (catenin delta 2)
- ADARB2 (adenosine deaminase RNA specific B2 (inactive))
- ERC2 (ELKS/RAB6-interacting/CAST family member 2)
- PRG2 (proteoglycan 2, pro eosinophil major basic protein)
- SEPTIN10 (septin 10)
- BCAS3 (BCAS3 microtubule associated cell migration factor)
- AOPEP (aminopeptidase O (putative))
- SPOCK1 (SPARC (osteonectin), cwcv and kazal like domains proteoglycan 1)
- KPNB1 (karyopherin subunit beta 1)
- STC1 (stanniocalcin 1)
- STEAP1B (STEAP family member 1B)
- RAB31 (RAB31, member RAS oncogene family)
- RAI14 (retinoic acid induced 14)
- RHOB (ras homolog family member B)
- NCKAP5 (NCK associated protein 5)
- ANKRD1 (ankyrin repeat domain 1)
- CRLF2 (cytokine receptor like factor 2)
- TTC28 (tetratricopeptide repeat domain 28)
- FTH1 (ferritin heavy chain 1)
- PNRC1 (proline rich nuclear receptor coactivator 1)
- SLC25A5 (solute carrier family 25 member 5)
- SLC25A36 (solute carrier family 25 member 36)
- SEMA3A (semaphorin 3A)
- TFPI (tissue factor pathway inhibitor)
- ACSL4 (acyl-CoA synthetase long chain family member 4)
- PHLDB2 (pleckstrin homology like domain family B member 2)
- KDM5B (lysine demethylase 5B)
- PHF14 (PHD finger protein 14)
- AGFG1 (ArfGAP with FG repeats 1)
- BTG1 (BTG anti-proliferation factor 1)
- S100A6 (S100 calcium binding protein A6)
- RPS27A (ribosomal protein S27a)
- YWHAB (tyrosine 3-monooxygenase/tryptophan 5-monooxygenase activation protein beta)
- RPS24 (ribosomal protein S24)

Gene set: EX229_NCI-H460
EX229 perturbation in NCI-H460 cell line (Tahoe Therapeutics)
